Organism: Homo sapiens
Source: Enrichr library LINCS L1000 Chem Pert
Set type: genes differentially expressed after treatment with a drug or compound
Resource: https://clue.io/

Up-regulated or higher (55):
GPC4 GPM6A PSPH LTA4H XIST NREP TPGS2 SLC1A1 FOLR1 GUSBP3 PPFIBP1 PAPSS1 SEMA3C COMP STEAP1 SH3BGRL IGFBP2 RUBCNL FADS2 CFB OSBPL10 PRAME DNAJC12 LTBP3 RARRES2
SERPINF1 KCNMA1 ISG15 ALDH2 SELENOW AGL GPX1 SPON1 PRKAR2B IFITM1 VAV3 ROBO1 RPL31 ST6GALNAC4 FGFR1 RBP1 LOC100272216 SEL1L3 GPER1 ALCAM ZSCAN18 SMA4 CYFIP2 LTBP1 SLC15A2
COL3A1 EIF5A EIF2S3 PAK1 KIAA0485

Down-regulated or lower (159):
RLF, SYNJ2, ID1, GEM, DUSP2, SOX9, CEBPB, ID3, GPRC5A, MAFF, ADM, CITED2, YRDC, KLF11, ENPP2, HOXA5, RNF19B, JUND, KLF4, GCLM, CCNA2, INAVA, HILPDA, ZNF267, JMJD6,
CHIC2, RBMS1, JUNB, SERPINB2, CCNE2, KLF10, TICAM1, H2AX, HMOX1, HOXA1, SRGN, CALML5, CDC25A, SOX4, TENT5A, BAG3, TNFAIP3, PTGER4, RRS1, NFIL3, SGK1, CDCA4, KLF6, DKK1, SMAD7,
AURKA, TFAP2C, AQP3, PFKFB3, VEGFA, SERTAD2, RPP38, PHLDA2, KRT15, KIF20A, SDC4, AMOTL2, KRT6B, OSER1, KRT14, IGKV4-1, CXCL8, TFAP2A, GATA3, TLR4, ZFP36L1, DEPP1, GATA2, YTHDF1, PROM1,
RBM15, ZFP36, CCNL1, MAT2A, CRISP3, KLF5, KLHL21, PHLDA1, TGIF1, SAP30, DUSP7, MIR22HG, CDK5R1, DLC1, BAMBI, DDIT4, GADD45B, HES1, IER3, GCH1, SNAI2, ARL4C, IER2, SUV39H1, KDM3A,
FOSL1, CDKN1B, DEFB1, MARCKS, COIL, GTF2B, INSIG1, PELO, RNF128, DNAJB1, MAPK6, TSC22D2, TIPARP, EDN1, EPHA2, RBM7, S100A8, PTX3, IER5, TM4SF1, ID2, XBP1, GDF15, TUFT1, ZNF217,
RUNX3, TOB1, CCN1, MAFB, PPM1D, S100A10, RHOB, PLIN2, NET1, ZFP36L2, MED17, SLC2A3, NRIP1, MYC, FBXO5, WEE1, ETS2, TUBA4A, GABRP, HOXA10, NUP62, DYRK2, NFKBIA, GADD45A, MYBL1,
CALML3, TACSTD2, LDLR, NXT1, MCL1, CDR2, DUSP5, PFKP, FASTKD5

Set: LJP005 HS578T 3H-CGP-60474-1.11
